Gene set: Auranofin_NCI-H1792
Species: Homo sapiens
Database: Harmonizome dataset Tahoe Therapeutics Tahoe 100M Perturbation Atlas
Description: Auranofin perturbation in NCI-H1792 cell line (Tahoe Therapeutics)
Set type: drug perturbation
Association: gene-drug perturbation associations by differential expression of gene following drug perturbation
Measurement: gene expression by RNA-seq

Increased expression (100):
NAMPT, PCBP2, GOLGA4, HIF1A, ATP13A3, ELL2, OGA, UBA6, SRP54, SMAD3, KDM2A, RICTOR, CTNND1, FAM13A, BASP1, DSCAM, GPRC5A, RBM39, PELI1, FHIP1A, USP3, HSP90AB1, PIK3C2A, SEC23A, RNF145,
HSPD1, MARCHF6, TAF1D, PDK3, COG5, CNOT2, PRRC2C, ZFC3H1, PPP2R2A, UGCG, MIS18BP1, RB1CC1, SBF2, STRN3, MAP3K2, CHD1, WAC, UBR4, PTBP2, KDM3A, RAB8B, XPO1, ELP2, ARRDC3, TBC1D15,
ITCH, SPAG9, RNF149, PABPC1, COPA, SLMAP, LUC7L3, ADM, FOXO3, RBM25, ZFAND6, LRRFIP2, THOC2, NBAS, SIK3, ETNK1, ZNRF1, PNPLA8, CD109, RAB6A, CAPZA1, YBX3, MAP2K1, TBK1, KMT2C,
B4GALT5, FRMD5, NPC1, FBXL13, NPM1, MT2A, FOXJ3, NGLY1, YTHDC1, PTBP3, SUCO, PUM2, RNF24, PHIP, AHR, RBPJ, YBX1, HILPDA, RAB5A, SNX13, ESCO1, CTNNB1, PARP8, POM121, KDM6A

Decreased expression (100):
- FN1 (fibronectin 1)
- PDE4D (phosphodiesterase 4D)
- CAMK1D (calcium/calmodulin dependent protein kinase ID)
- ITPR1 (inositol 1,4,5-trisphosphate receptor type 1)
- VIM (vimentin)
- CDH13 (cadherin 13)
- HMGA2 (high mobility group AT-hook 2)
- SDK1 (sidekick cell adhesion molecule 1)
- AGAP1 (ArfGAP with GTPase domain, ankyrin repeat and PH domain 1)
- GAPDH (glyceraldehyde-3-phosphate dehydrogenase)
- DPYD (dihydropyrimidine dehydrogenase)
- TMSB10 (thymosin beta 10)
- PSD3 (pleckstrin and Sec7 domain containing 3)
- MAGI2 (membrane associated guanylate kinase, WW and PDZ domain containing 2)
- NRG1 (neuregulin 1)
- DST (dystonin)
- SERPINE2 (serpin family E member 2)
- MAML3 (mastermind like transcriptional coactivator 3)
- LOX (lysyl oxidase)
- PITPNC1 (phosphatidylinositol transfer protein cytoplasmic 1)
- NHS (NHS actin remodeling regulator)
- MTSS1 (MTSS I-BAR domain containing 1)
- ITGA2 (integrin subunit alpha 2)
- SCD (stearoyl-CoA desaturase)
- FAM20C (FAM20C golgi associated secretory pathway kinase)
- GRB10 (growth factor receptor bound protein 10)
- MEF2A (myocyte enhancer factor 2A)
- RAI14 (retinoic acid induced 14)
- GPC6 (glypican 6)
- TIMP1 (TIMP metallopeptidase inhibitor 1)
- ASPH (aspartate beta-hydroxylase)
- GLCCI1 (glucocorticoid induced 1)
- EXT1 (exostosin glycosyltransferase 1)
- ENO1 (enolase 1)
- CUX1 (cut like homeobox 1)
- TFPI2 (tissue factor pathway inhibitor 2)
- ANTXR2 (ANTXR cell adhesion molecule 2)
- LRMDA (leucine rich melanocyte differentiation associated)
- FBN1 (fibrillin 1)
- AHNAK (AHNAK nucleoprotein)
- LRRFIP1 (LRR binding FLII interacting protein 1)
- RAD51B (RAD51 paralog B)
- SYT1 (synaptotagmin 1)
- SAMD9 (sterile alpha motif domain containing 9)
- APBB2 (amyloid beta precursor protein binding family B member 2)
- IMMP2L (inner mitochondrial membrane peptidase subunit 2)
- CXCL8 (C-X-C motif chemokine ligand 8)
- PARP14 (poly(ADP-ribose) polymerase family member 14)
- OXR1 (oxidation resistance 1)
- ATXN1 (ataxin 1)
- EFNA5 (ephrin A5)
- GLIS3 (GLIS family zinc finger 3)
- AKAP12 (A-kinase anchoring protein 12)
- IGFBP3 (insulin like growth factor binding protein 3)
- MSRB3 (methionine sulfoxide reductase B3)
- FNDC3B (fibronectin type III domain containing 3B)
- NAV1 (neuron navigator 1)
- MACF1 (microtubule actin crosslinking factor 1)
- STC1 (stanniocalcin 1)
- EDIL3 (EGF like and discoidin domains 3)
- SEPTIN9 (septin 9)
- ABTB2 (ankyrin repeat and BTB domain containing 2)
- SEMA3A (semaphorin 3A)
- AADAC (arylacetamide deacetylase)
- ZSWIM6 (zinc finger SWIM-type containing 6)
- ZNF804A (zinc finger protein 804A)
- IFI6 (interferon alpha inducible protein 6)
- MECOM (MDS1 and EVI1 complex locus)
- S100A6 (S100 calcium binding protein A6)
- CD44 (CD44 molecule (IN blood group))
- CDK14 (cyclin dependent kinase 14)
- PRKCA (protein kinase C alpha)
- SUMF1 (sulfatase modifying factor 1)
- RNF213 (ring finger protein 213)
- TIMP3 (TIMP metallopeptidase inhibitor 3)
- VCL (vinculin)
- HIPK2 (homeodomain interacting protein kinase 2)
- RABGEF1 (RAB guanine nucleotide exchange factor 1)
- ITGB3 (integrin subunit beta 3)
- KCNMA1 (potassium calcium-activated channel subfamily M alpha 1)
- CLMP (CXADR like cell adhesion molecule)
- GNB1 (G protein subunit beta 1)
- PAPPA (pappalysin 1)
- GREB1L (GREB1 like retinoic acid receptor coactivator)
- SP100 (SP100 nuclear body protein)
- DDIT3 (DNA damage inducible transcript 3)
- GALNT18 (polypeptide N-acetylgalactosaminyltransferase 18)
- STAT1 (signal transducer and activator of transcription 1)
- TAS2R14 (taste 2 receptor member 14)
- PTGS2 (prostaglandin-endoperoxide synthase 2)
- LHFPL2 (LHFPL tetraspan subfamily member 2)
- CD55 (CD55 molecule (Cromer blood group))
- TMTC1 (transmembrane O-mannosyltransferase targeting cadherins 1)
- STXBP5 (syntaxin binding protein 5)
- IFI44L (interferon induced protein 44 like)
- SLC5A3 (solute carrier family 5 member 3)
- ERRFI1 (ERBB receptor feedback inhibitor 1)
- PTMA (prothymosin alpha)
- PKM (pyruvate kinase M1/2)
- LTBP1 (latent transforming growth factor beta binding protein 1)
